# LY-2584702 (tosylate salt)_HOP62

Organism: Homo sapiens
Source: Harmonizome dataset Tahoe Therapeutics Tahoe 100M Perturbation Atlas
Set type: drug perturbation
Association: gene-drug perturbation associations by differential expression of gene following drug perturbation
Measurement: gene expression by RNA-seq

LY-2584702 (tosylate salt) perturbation in HOP62 cell line (Tahoe Therapeutics)

Increased expression (100):
GAPDH PLOD2 TRIO CD44 LDHA HSP90AA1 GBE1 PABPC1 MYH9 TIMP1 SEPTIN9 SERPINE1 EEF1A1 FTL SMAD3 HIVEP2 ITGA3 EIF1 HNRNPA1 MAP4K4 G0S2 EMP1 SLC2A3 SIPA1L1 LOC102724023
RPL12 ITGA2 IGFBP3 PKM PTPRM PTK2 MSN HSP90AB1 TXNIP DTNA RPL30 ANXA2 UBC ATP2B1 AGAP1 HSPA8 ANGPTL4 HSPD1 ADM FOSB NAV1 NAV2 EIF4G2 PLEC EEF1G
JARID2 ARIH1 S100A10 RPLP1 KTN1 FAT1 CAPN2 ERRFI1 CLIC4 NPM1 PRKDC TGFB1 RPS4X MCL1 DUSP6 RPL23 CAPRIN2 LOXL2 SLC25A37 ASPH RCOR1 EEF2 NDRG1 KPNA4 LMNA
ITGB1 NFATC2 DLG1 RPS2 MYO9B SLC4A7 NIBAN2 NAP1L1 FAM13A CTNNA1 NFKB1 PITPNC1 RPL7 COL6A3 RPS6 ZNF638 CTSB EIF4A2 SYNE2 APP YWHAE RPLP0 FLNA DCBLD2 SGMS2

Decreased expression (100):
FN1 HSPA5 IGF2 CDH13 HSP90B1 CXCL8 TMSB10 VIM MAML3 VCL SPARC PTMA FMN1 CANX APBB2 BCAT1 RPS29 TPM4 INHBA TGFBI RPL37A P4HB IGFBP4 COL1A1 SCD
TAS2R14 PDE10A PDIA3 CLMP AHNAK CALD1 LAMB3 RPS25 LIMCH1 ENO2 OSMR COL5A1 HMGA2 NECTIN2 MT2A SAMD4A TUBB6 ADAMTS6 ANTXR1 MRPS6 MYL12A RPLP2 PCNX4 RIN2 GNAS
PDIA4 ENPP1 ACTG1 RPS21 APOLD1 COL7A1 CENPF ADARB1 TMEM263 HM13 SLC38A2 TAOK1 TMEM165 HDLBP PDLIM5 MMP12 RRBP1 ZMYND8 PLS3 COPB1 NAMPT MMP14 TNNC1 TTC3 ANKUB1
SAMD3 SOX5 BASP1 CASK ABLIM3 HNRNPK COL6A1 PTGS2 S100A9 TANC2 KLF7 RBMS3 AAK1 PRR11 ATRX KAT6B IL1RAPL1 MBD5 CEP95 KMT2A TPM1 RPS24 DIAPH3 MYO9A BRIP1
